Organism: Homo sapiens
Source: Harmonizome dataset Carcinogenome Chemical Perturbation Carcinogenicity Signatures
Set type: small molecule perturbation
Association: gene-small molecule perturbation associations by differential expression of gene following small molecule perturbation
Measurement: gene expression by L1000 assay

Increased expression (71):
- HMOX1 (heme oxygenase 1)
- TXNRD1 (thioredoxin reductase 1)
- ABHD4 (abhydrolase domain containing 4, N-acyl phospholipase B)
- UGDH (UDP-glucose 6-dehydrogenase)
- CARMIL1 (capping protein regulator and myosin 1 linker 1)
- SPAG4 (sperm associated antigen 4)
- CNPY3 (canopy FGF signaling regulator 3)
- SLC27A3 (solute carrier family 27 member 3)
- RALA (RAS like proto-oncogene A)
- SQOR (sulfide quinone oxidoreductase)
- SERPINE1 (serpin family E member 1)
- CTSL (cathepsin L)
- TIMM22 (translocase of inner mitochondrial membrane 22)
- NUCB2 (nucleobindin 2)
- GSR (glutathione-disulfide reductase)
- SQSTM1 (sequestosome 1)
- SNF8 (SNF8 subunit of ESCRT-II)
- TSKU (tsukushi, small leucine rich proteoglycan)
- FAH (fumarylacetoacetate hydrolase)
- GCLM (glutamate-cysteine ligase modifier subunit)
- BAMBI (BMP and activin membrane bound inhibitor)
- NQO1 (NAD(P)H quinone dehydrogenase 1)
- NADSYN1 (NAD synthetase 1)
- DUSP11 (dual specificity phosphatase 11)
- ZMAT5 (zinc finger matrin-type 5)
- PIR (pirin)
- NOL7 (nucleolar protein 7)
- UCP2 (uncoupling protein 2)
- GFOD1 (Gfo/Idh/MocA-like oxidoreductase domain containing 1)
- STK10 (serine/threonine kinase 10)
- CTSZ (cathepsin Z)
- LASP1 (LIM and SH3 protein 1)
- CANT1 (calcium activated nucleotidase 1)
- MCUR1 (mitochondrial calcium uniporter regulator 1)
- AKR1C3 (aldo-keto reductase family 1 member C3)
- CDC42EP2 (CDC42 effector protein 2)
- ETFB (electron transfer flavoprotein subunit beta)
- GNB1L (G protein subunit beta 1 like)
- ALAS1 (5'-aminolevulinate synthase 1)
- SPA17 (sperm autoantigenic protein 17)
- KLHDC2 (kelch domain containing 2)
- AARSD1 (alanyl-tRNA synthetase domain containing 1)
- TRIM16 (tripartite motif containing 16)
- PAMR1 (peptidase domain containing associated with muscle regeneration 1)
- LRRN3 (leucine rich repeat neuronal 3)
- SLC16A5 (solute carrier family 16 member 5)
- RABL3 (RAB, member of RAS oncogene family like 3)
- TIMP4 (TIMP metallopeptidase inhibitor 4)
- SATB1 (SATB homeobox 1)
- CES1 (carboxylesterase 1)
- MTCH1 (mitochondrial carrier 1)
- SLC7A11 (solute carrier family 7 member 11)
- DHX16 (DEAH-box helicase 16)
- LRP10 (LDL receptor related protein 10)
- CHMP2B (charged multivesicular body protein 2B)
- ANKRD1 (ankyrin repeat domain 1)
- GLRX (glutaredoxin)
- STUB1 (STIP1 homology and U-box containing protein 1)
- RTN3 (reticulon 3)
- NUDT18 (nudix hydrolase 18)
- CD248 (CD248 molecule)
- COPB1 (coat protein complex I subunit beta 1)
- PPIB (peptidylprolyl isomerase B)
- SMAP1 (small ArfGAP 1)
- PRR13 (proline rich 13)
- TDG (thymine DNA glycosylase)
- DFFA (DNA fragmentation factor subunit alpha)
- ARCN1 (archain 1 coat protein complex I subunit delta)
- FTH1 (ferritin heavy chain 1)
- ARHGEF40 (Rho guanine nucleotide exchange factor 40)
- IFI35 (interferon induced protein 35)

Decreased expression (151):
DNAJA3, HMG20B, MRPS2, POLR2I, DHRS7, PAM16, ARPP19, VDAC1, ANKRD10, MTERF3, HMOX2, TMEM186, RALGDS, ZNF146, ANKRD27, UBA2, ZNF263, KIF18B, TBCB, ERC2, PIGG, RAD51C, GLYR1, MGRN1, TMEM147,
KCNJ12, ATP5ME, UBN1, MRPS27, BFAR, CA2, PARP16, UQCR11, CASP8AP2, COX6B1, CRBN, KCNS3, LRRC31, ITIH3, STMN1, CXCL12, WDR62, NDUFS7, GRWD1, SGTA, FHIT, MCCC2, SOX11, WDR4, FKBP1B,
LOC107986346, STOM, AQP1, DEXI, RBM12B, RPS6KA1, ZNF768, CCNL2, RNF40, DDN, PUM1, CACTIN, PROX1, LMO3, ANAPC2, PYGB, ENO3, NPIPB5, CDKN2AIP, SNX6, SORBS3, MEX3D, PILRB, NPY, GTF3C5,
DVL1, LCAT, ART3, C8A, NOP14, SPTSSA, MBL2, MPHOSPH8, FARP1, LUM, GPATCH1, GNAL, ZZZ3, MFN2, HAUS3, CRLF1, RCL1, NDC1, PLPP6, HMGCR, OXCT1, MAEA, RNF34, ALLC, CBR4,
ZNF500, NUP43, POGZ, AUH, RNF130, RYR1, CLIC4, ANKRD46, CRIP2, GPR171, GALP, TIMM13, NPY1R, PTGDR, CRYZ, HBD, EPHA4, SLC25A4, CACFD1, RAD50, TMA16, LECT2, TRMT13, GEMIN6, MTFR1,
AKAP1, TNIK, GSTCD, ARPP21, MUL1, CDC25B, IVL, GNPDA1, DEFA3, SULT1B1, CAPNS1, CLSTN3, TSC1, RPL36A, FPGT, PEF1, PACSIN1, POLR3K, NR1H4, BET1, COLQ, F9, NMU, TMPRSS11E, PARP6,
TNFSF10

Set: CRCGN015_MCF10A.TP53.M_24H:C08
15-delta-prostaglandin-j2 0.67 um perturbation at 24 h in MCF10A.TP53.M (Carcinogenome)
